Organism: Homo sapiens
Source: Harmonizome dataset CMAP Signatures of Differentially Expressed Genes for Small Molecules
Set type: small molecule perturbation
Association: gene-small molecule associations by differential expression of gene following small molecule perturbation
Measurement: gene expression by microarray

Increased expression (100):
ACSBG1, ADD3, AGFG2, AHNAK2, ALDOC, ANG, ARMCX2, ATOSB, BTN2A2, CALCOCO1, CDKN2D, CEP112, CLGN, CORO1A, CRISPLD2, CXADR, CXCR4, CYLD, DHRS2, DLX2, DNAJB4, DNAJC12, DNAJC6, DPYSL4, DZANK1,
EFNA3, EFNB3, EGR1, ELOVL4, EMP1, EPOR, FKBP1B, FSCN1, FYN, GEM, GLDC, GLRX, GLS, GMPR, GPRC5B, GRK5, GSDMB, GTF2B, HBEGF, HEG1, HEY1, HOXA1, JAKMIP2, KIF21B, KIF5C,
KLHL24, LIMA1, MAP1B, MAPRE2, MMD, MPP2, NEAT1, OPTN, PAIP2B, PBXIP1, PDE4A, PIK3CD, PPM1E, PPP2R5B, PRPH, RAI2, RGL1, RGS2, RPS6KA2, RPS6KA5, RUNDC3B, SCAPER, SELENOP, SERPINB5, SERPINB9,
SERPINI1, SH3GL3, SIRT4, SLC17A7, ST3GAL5, STXBP1, SYBU, SYT11, TACC1, TDRKH, TENT5C, TNFSF9, TRIM2, TSPAN5, TUFT1, TXNIP, ULBP2, WDR19, WDR47, ZCCHC24, ZDHHC11, ZNF10, ZNF204P, ZNF222, ZNF571

Decreased expression (100):
ACKR3 ADNP AP5S1 ARNT2 BANP BCAR3 BICRAL BRD9 BRINP3 C9orf40 CASD1 CBFA2T3 CBR3 CCND1 CDC7 CDKN1B COA7 COIL CTCF CXCL12 DKK1 EFNA1 EGR3 EXOSC10 FJX1
FOXA1 FOXC1 FOXD1 GABPA GABPB1 GATA3 GRWD1 GTF2IRD1 HIRIP3 HOXC11 IFNGR2 INHBB INTS14 IRS1 IRX5 KCNJ3 KEAP1 KIF18B KMT5B LMNB1 LRFN4 LUC7L2 MCM9 MCRS1 MEPCE
METTL8 MSL1 MYC NACC2 NRIP1 NUAK1 P2RY6 PEX26 PHLDA3 PLCXD1 POGK PRR15L PTPN9 QRICH1 RASGRP1 RBM23 RGS19 RHOBTB1 RIPPLY3 SCMH1 SECISBP2 SEMA4C SETD1B SFMBT1 SIAH1
SREK1 SRSF4 STC2 STRN4 TAF15 TMEM223 TMEM268 TOE1 TRAF5 TRIB3 TRIM16 TRIM8 TRPS1 TSKU UBTF UBXN8 UNKL VPS54 WDR43 XBP1 YJU2 ZHX2 ZIC1 ZNF692 ZNF787

Gene list: trichostatin A-992
